Saquinavir_NCI-H23
Homo sapiens, Harmonizome dataset Tahoe Therapeutics Tahoe 100M Perturbation Atlas

Saquinavir perturbation in NCI-H23 cell line (Tahoe Therapeutics)

Set type: drug perturbation
Association: gene-drug perturbation associations by differential expression of gene following drug perturbation
Measurement: gene expression by RNA-seq

Increased expression (100):
- GAPDH (glyceraldehyde-3-phosphate dehydrogenase)
- VIM (vimentin)
- MCL1 (MCL1 apoptosis regulator, BCL2 family member)
- ZCCHC7 (zinc finger CCHC-type containing 7)
- AKAP12 (A-kinase anchoring protein 12)
- HSP90B1 (heat shock protein 90 beta family member 1)
- GBE1 (1,4-alpha-glucan branching enzyme 1)
- MDGA2 (MAM domain containing glycosylphosphatidylinositol anchor 2)
- RPS8 (ribosomal protein S8)
- KTN1 (kinectin 1)
- GFPT1 (glutamine--fructose-6-phosphate transaminase 1)
- AFF3 (ALF transcription elongation factor 3)
- AEBP2 (AE binding protein 2)
- ITPR2 (inositol 1,4,5-trisphosphate receptor type 2)
- AKAP9 (A-kinase anchoring protein 9)
- TPT1 (tumor protein, translationally-controlled 1)
- KCNMA1 (potassium calcium-activated channel subfamily M alpha 1)
- SFPQ (splicing factor proline and glutamine rich)
- COPA (coat protein complex I subunit alpha)
- NAP1L1 (nucleosome assembly protein 1 like 1)
- LDHA (lactate dehydrogenase A)
- UBC (ubiquitin C)
- INTS6 (integrator complex subunit 6)
- PRKCE (protein kinase C epsilon)
- KPNA4 (karyopherin subunit alpha 4)
- EIF4G3 (eukaryotic translation initiation factor 4 gamma 3)
- RPS3 (ribosomal protein S3)
- ZSWIM6 (zinc finger SWIM-type containing 6)
- RPL37 (ribosomal protein L37)
- FBXO11 (F-box protein 11)
- ARIH1 (ariadne RBR E3 ubiquitin protein ligase 1)
- HIVEP2 (HIVEP zinc finger 2)
- TTC3 (tetratricopeptide repeat domain 3)
- RACK1 (receptor for activated C kinase 1)
- PDIA6 (protein disulfide isomerase family A member 6)
- RPL37A (ribosomal protein L37a)
- ERO1A (endoplasmic reticulum oxidoreductase 1 alpha)
- HSP90AA1 (heat shock protein 90 alpha family class A member 1)
- WNT2B (Wnt family member 2B)
- SCFD1 (sec1 family domain containing 1)
- GOLGB1 (golgin B1)
- NUFIP2 (nuclear FMR1 interacting protein 2)
- RPS12 (ribosomal protein S12)
- UBE2D3 (ubiquitin conjugating enzyme E2 D3)
- RABGEF1 (RAB guanine nucleotide exchange factor 1)
- JMJD1C (jumonji domain containing 1C)
- AGAP1 (ArfGAP with GTPase domain, ankyrin repeat and PH domain 1)
- DNAJA1 (DnaJ heat shock protein family (Hsp40) member A1)
- ZBTB20 (zinc finger and BTB domain containing 20)
- SQSTM1 (sequestosome 1)
- MBD5 (methyl-CpG binding domain protein 5)
- HOMER1 (homer scaffold protein 1)
- MYO9A (myosin IXA)
- R3HDM2 (R3H domain containing 2)
- NFAT5 (nuclear factor of activated T cells 5)
- PUM1 (pumilio RNA binding family member 1)
- SLC2A3 (solute carrier family 2 member 3)
- RSF1 (remodeling and spacing factor 1)
- NDRG1 (N-myc downstream regulated 1)
- FOS (Fos proto-oncogene, AP-1 transcription factor subunit)
- ADIPOR2 (adiponectin receptor 2)
- PABPC1 (poly(A) binding protein cytoplasmic 1)
- PDLIM5 (PDZ and LIM domain 5)
- PTPRN2 (protein tyrosine phosphatase receptor type N2)
- CALR (calreticulin)
- EGFR (epidermal growth factor receptor)
- TPM3 (tropomyosin 3)
- IFI6 (interferon alpha inducible protein 6)
- HSP90AB1 (heat shock protein 90 alpha family class B member 1)
- VPS13B (vacuolar protein sorting 13 homolog B)
- C6orf62 (chromosome 6 open reading frame 62)
- TRA2A (transformer 2 alpha homolog)
- PDIA4 (protein disulfide isomerase family A member 4)
- GNAI3 (G protein subunit alpha i3)
- RPL30 (ribosomal protein L30)
- EXOC6B (exocyst complex component 6B)
- ARFGEF3 (ARFGEF family member 3)
- STK4 (serine/threonine kinase 4)
- RAB1A (RAB1A, member RAS oncogene family)
- CAMKMT (calmodulin-lysine N-methyltransferase)
- RPLP0 (ribosomal protein lateral stalk subunit P0)
- PIBF1 (progesterone immunomodulatory binding factor 1)
- DDX39B (DExD-box helicase 39B)
- LRCH3 (leucine rich repeats and calponin homology domain containing 3)
- RPL39 (ribosomal protein L39)
- SETX (senataxin)
- HERC4 (HECT and RLD domain containing E3 ubiquitin protein ligase 4)
- STAT3 (signal transducer and activator of transcription 3)
- USP34 (ubiquitin specific peptidase 34)
- FMNL2 (formin like 2)
- SLC9A1 (solute carrier family 9 member A1)
- EIF2AK3 (eukaryotic translation initiation factor 2 alpha kinase 3)
- DDIT3 (DNA damage inducible transcript 3)
- BZW1 (basic leucine zipper and W2 domains 1)
- HLA-B (major histocompatibility complex, class I, B)
- PTP4A2 (protein tyrosine phosphatase 4A2)
- BPTF (bromodomain PHD finger transcription factor)
- ITGA2 (integrin subunit alpha 2)
- EIF1 (eukaryotic translation initiation factor 1)
- GPATCH2L (G-patch domain containing 2 like)

Decreased expression (100):
- GRAMD1B (GRAM domain containing 1B)
- TMSB10 (thymosin beta 10)
- TXNRD1 (thioredoxin reductase 1)
- PTMA (prothymosin alpha)
- RPS21 (ribosomal protein S21)
- BASP1 (brain abundant membrane attached signal protein 1)
- EML4 (EMAP like 4)
- OSMR (oncostatin M receptor)
- CSDE1 (cold shock domain containing E1)
- PHLDB2 (pleckstrin homology like domain family B member 2)
- RBM39 (RNA binding motif protein 39)
- MKI67 (marker of proliferation Ki-67)
- LRPPRC (leucine rich pentatricopeptide repeat containing)
- CALM2 (calmodulin 2)
- CAPZA1 (capping actin protein of muscle Z-line subunit alpha 1)
- CCND2 (cyclin D2)
- ADGRG6 (adhesion G protein-coupled receptor G6)
- HNRNPU (heterogeneous nuclear ribonucleoprotein U)
- TUBB (tubulin beta class I)
- KLF6 (KLF transcription factor 6)
- ADAR (adenosine deaminase RNA specific)
- NCOA7 (nuclear receptor coactivator 7)
- H1-0 (H1.0 linker histone)
- TFPI (tissue factor pathway inhibitor)
- THSD4 (thrombospondin type 1 domain containing 4)
- TFPI2 (tissue factor pathway inhibitor 2)
- LATS2 (large tumor suppressor kinase 2)
- PDE10A (phosphodiesterase 10A)
- ZNF217 (zinc finger protein 217)
- TRIO (trio Rho guanine nucleotide exchange factor)
- NUCKS1 (nuclear casein kinase and cyclin dependent kinase substrate 1)
- SRGAP1 (SLIT-ROBO Rho GTPase activating protein 1)
- SMAD3 (SMAD family member 3)
- PRRC2C (proline rich coiled-coil 2C)
- TPI1 (triosephosphate isomerase 1)
- CDCP1 (CUB domain containing protein 1)
- IGF2BP1 (insulin like growth factor 2 mRNA binding protein 1)
- NCOR1 (nuclear receptor corepressor 1)
- RNF213 (ring finger protein 213)
- TM4SF1 (transmembrane 4 L six family member 1)
- PNPT1 (polyribonucleotide nucleotidyltransferase 1)
- LUC7L2 (LUC7 like 2, pre-mRNA splicing factor)
- CLIP1 (CAP-Gly domain containing linker protein 1)
- SEMA3C (semaphorin 3C)
- SMCHD1 (structural maintenance of chromosomes flexible hinge domain containing 1)
- RYR3 (ryanodine receptor 3)
- MATR3 (matrin 3)
- KCNQ5 (potassium voltage-gated channel subfamily Q member 5)
- SSH2 (slingshot protein phosphatase 2)
- HNRNPA2B1 (heterogeneous nuclear ribonucleoprotein A2/B1)
- CDK17 (cyclin dependent kinase 17)
- FLOT1 (flotillin 1)
- ZMYND8 (zinc finger MYND-type containing 8)
- HNRNPD (heterogeneous nuclear ribonucleoprotein D)
- SINHCAF (SIN3-HDAC complex associated factor)
- AP2B1 (adaptor related protein complex 2 subunit beta 1)
- GATAD2B (GATA zinc finger domain containing 2B)
- YWHAZ (tyrosine 3-monooxygenase/tryptophan 5-monooxygenase activation protein zeta)
- RPS29 (ribosomal protein S29)
- CSGALNACT1 (chondroitin sulfate N-acetylgalactosaminyltransferase 1)
- CENPF (centromere protein F)
- YBX3 (Y-box binding protein 3)
- EIF3A (eukaryotic translation initiation factor 3 subunit A)
- POLR2A (RNA polymerase II subunit A)
- EIF4A1 (eukaryotic translation initiation factor 4A1)
- SMURF2 (SMAD specific E3 ubiquitin protein ligase 2)
- DDX5 (DEAD-box helicase 5)
- ZFR (zinc finger RNA binding protein)
- ANKRD28 (ankyrin repeat domain 28)
- KIF18B (kinesin family member 18B)
- PTK2 (protein tyrosine kinase 2)
- ATP5F1B (ATP synthase F1 subunit beta)
- AHNAK (AHNAK nucleoprotein)
- CD2AP (CD2 associated protein)
- NCAPD2 (non-SMC condensin I complex subunit D2)
- COL5A2 (collagen type V alpha 2 chain)
- NHS (NHS actin remodeling regulator)
- HIBADH (3-hydroxyisobutyrate dehydrogenase)
- U2SURP (U2 snRNP associated SURP domain containing)
- MARCHF6 (membrane associated ring-CH-type finger 6)
- PRKDC (protein kinase, DNA-activated, catalytic subunit)
- ARID2 (AT-rich interaction domain 2)
- MT1X (metallothionein 1X)
- APP (amyloid beta precursor protein)
- IGF1R (insulin like growth factor 1 receptor)
- CCND1 (cyclin D1)
- TMEM131 (transmembrane protein 131)
- IGF2 (insulin like growth factor 2)
- UBE2H (ubiquitin conjugating enzyme E2 H)
- SIN3A (SIN3 transcription regulator family member A)
- PITPNC1 (phosphatidylinositol transfer protein cytoplasmic 1)
- TAGLN2 (transgelin 2)
- XRCC5 (X-ray repair cross complementing 5)
- RBL1 (RB transcriptional corepressor like 1)
- TMPO (thymopoietin)
- LDHB (lactate dehydrogenase B)
- STAT1 (signal transducer and activator of transcription 1)
- FOXJ3 (forkhead box J3)
- CSE1L (chromosome segregation 1 like)
- SBF2 (SET binding factor 2)
